# STAT3 ACTVATION MOUSE GSE21060 CREEDSID GENE 3063

Organism: Mus musculus
Source: Enrichr library TF Perturbations Followed by Expression
Set type: genes differentially expressed after knockdown, knockout, mutation or overexpression of the named gene
Resource: http://www.ncbi.nlm.nih.gov/geo/

Up-regulated or higher (260):
B4galt1, Stap2, Steap4, B3galt1, Ntf3, Rtp4, Pdk4, Pparg, Pnp, Id3, Ier5, Tirap, Cish, Slc30a10, Cmpk2, Myc, Fabp5, Ugcg, Ifnk, Nfil3, Lxn, Cxcl1, Gadd45a, Tifa, Bhlhe40,
Zfp36l1, Csrnp1, Cldn2, Pdzrn3, Lpar6, Shroom1, Hyal1, Pcm1, Wsb1, Ikzf5, Gpr146, Ctsc, Slc17a8, Lrrc8a, Spa17, Serpinb8, Itih4, Myh9, Ptpn2, Sh3bp2, Zc3h12a, Pcp4l1, Irf9, Ifit3, Mcc,
Esrrg, Rragd, Ccnl1, Eid3, SNORA3A, Isg20, Zfp36, Hsp90aa1, Hspb8, Chac1, Spp1, Lrig1, Ip6k2, Pex26, Xbp1, Scn4a, Snord1b, Casp8, Aqp8, Bcl3, Gcnt2, Atg14, Rpp38, Snora62, Tgm1,
Slc17a2, S100a6, Irf1, Slc45a3, Snord14e, Wee2, Ahr, Litaf, Bach1, Bag3, Sla, Mir380, Cxcl13, Saa2, Zcwpw1, Phlda1, Tnfrsf1a, Snx10, Clp1, Tle3, Mx2, Slc43a1, Snord95, Jun, Slc41a2,
Dpt, Hspb1, Lrg1, Btg2, Slc30a5, S100a8, Polr2k, Ripk1, Pim3, Mustn1, Zc3h13, Snord104, Slc38a2, Cldn14, Foxq1, Sh3yl1, Tppp, Rsad2, Hes1, Gata6, Lcn2, Ccp110, Themis, Gadd45g, Tekt5,
Snora7a, Il17ra, Ar, Dok2, Clcn7, Orm1, Rnf31, Mid1, Map3k8, Cpeb4, Il1r1, Socs2, Rnd3, Cebpb, Bcl6, Rassf1, Taf5, Stat2, Onecut1, Acot2, Erlin1, Snora21, Lgals1, Il13ra1, Ube2l6,
Slc25a30, Unc13b, Saa4, Ribc1, Tiparp, Snord87, Fam204a, Plscr2, Serpina12, Snord42b, Zranb3, Slc39a14, DEFB104A, Foxs1, Icam1, Slc41a1, Pim1, Wdr45b, Hmox1, Plcxd2, MT2A, Orm2, Nfkbiz, Klf13, Paqr9,
Nxpe2, Junb, Snord14d, Dnai7, Plk3, Tnip2, Plscr1, Osgin1, Cpne8, Gan, Fam110c, Ccl3, Egr1, Serpina7, Hamp, Ier3, Sox9, Mir485, Stat1, Ptp4a1, Ddit3, Fgg, Inmt, Cox7a1, Slc25a25,
Gas6, Shq1, Leap2, Gatm, Tacc2, Efna1, Creb3l2, Nrp2, Sult1c2, Pfkfb3, Snord15a, Fgl1, Nrp1, Pltp, Cyb5r2, Snord33, Irs2, Myd88, Nfyb, Prg4, Fas, Snord118, Klhdc7a, Ddx19b, Igfbp1,
Igfbp6, Apcs, Cyb561, Serpina10, Klf6, E2f8, Cd36, Casp12, Fbf1, Arid5a, Arid5b, Slc13a5, Rtl3, Mmp7, Arhgef26, Id2, Irf2bp2, Stat3, Prkab1, Cmklr2, Ypel2, Donson, Fga, Gpr21, Atf3,
Rab20, Socs3, Nherf1, Niban1, Irgm1, SAA3P, Kir3dl1, Inf2, Snora31, Slc37a1

Down-regulated or lower (142):
Slc15a4, Mir29c, Mir224, Frmpd1, Crygb, Mfsd2a, Scn5a, Mafb, Sult6b1, Noct, Gata3, Sec22c, Tipin, Tff3, Tnp1, Clec2d, Slc6a12, Ciart, Gnmt, Ppp1r3c, Upp2, Tob2, Smad7, Kcnk5, Ccnf,
Sult1e1, Mafa, Rasgef1b, Abcg5, Lepr, Cplx3, Krtap5-1, Gpr150, Glt1d1, Fap, SULT1D1P, Tmem25, Tmem86b, Asns, Otos, G6pc1, Ctsk, F11, Mir378a, Slc25a32, Tex36, Slc44a5, Spata2l, Per1, Rnf39,
Clk1, Etnppl, Erlec1, Spata17, Lpin2, Fam227b, Hal, Acsl4, Cited2, Rmdn1, Gstt2, Insig1, Atcay, Luc7l3, Zbtb25, Cyp1a1, Zfand4, Ifna2, Ube2u, Snai2, P2ry4, Asic5, Rsph1, Slc15a2, Il22ra1,
Ddit4, Dqx1, Sesn2, Chchd2l2, Snora20, Tob1, Rtp3, Ntsr1, Acmsd, Tsc22d3, Ppargc1a, Edc3, Cth, Gls2, G0s2, Slc7a2, Cyp1a2, Gprin1, Camk2b, Usp2, Htatip2, Map2k6, Got1, Lpin1, Zscan12,
Btbd16, Krt31, Iqcg, Syt2, Arrdc3, Gpt, Dusp1, Aldh1b1, Dio3, Rgs7bp, Apba1, Gtf3c2, Bcdin3d, Tsku, Mycn, Pdha2, Klf15, Cdip1, Sat2, Mir192, Etnk2, Fgf21, Sprr2b, Hsd17b6, Cd19,
Abcg8, Bcl9, Cox20, Mir532, Eif4ebp3, Sertad3, Slc45a2, Serpina9, Plk2, Cyp17a1, Slc46a3, Dbp, Cry2, Slc35g1, C2cd4a, Defb1, Dhtkd1

Study: GSE21060
